Organism: Homo sapiens
Source: Harmonizome dataset NIBR DRUG-seq U2OS MoA Box Gene Expression Profiles
Set type: drug perturbation
Association: gene-drug perturbation associations by differential expression of gene following drug perturbation
Measurement: gene expression by RNA-seq

Increased expression (4):
- LGALS3BP (galectin 3 binding protein)
- ARF6 (ARF GTPase 6)
- PPIB (peptidylprolyl isomerase B)
- RBBP7 (RB binding protein 7, chromatin remodeling factor)

Decreased expression (10):
- RPS29 (ribosomal protein S29)
- RPS27A (ribosomal protein S27a)
- UQCRFS1 (ubiquinol-cytochrome c reductase, Rieske iron-sulfur polypeptide 1)
- USP1 (ubiquitin specific peptidase 1)
- NDUFAB1 (NADH:ubiquinone oxidoreductase subunit AB1)
- RPS20 (ribosomal protein S20)
- RPS11 (ribosomal protein S11)
- RPS12 (ribosomal protein S12)
- RPS21 (ribosomal protein S21)
- PRDX1 (peroxiredoxin 1)

Gene list: AF-23-HJ84_0.1uM
Dose=0.1uM, 2-(1-(4-Amino-3,5-diethoxybenzyl)piperidin-4-ylamino)benzo[d]oxazole-5-sulfonamide, Somatostatin SRIF1B (sst5) Antagonists targeting SSTR5 (Novartis, 11848679)
Link: https://pubchem.ncbi.nlm.nih.gov/compound/11848679
